Organism: Homo sapiens
Source: Harmonizome dataset NIBR DRUG-seq U2OS MoA Box Gene Expression Profiles
Set type: drug perturbation
Association: gene-drug perturbation associations by differential expression of gene following drug perturbation
Measurement: gene expression by RNA-seq

Increased expression (2):
- RPL31 (ribosomal protein L31)
- PGP (phosphoglycolate phosphatase)

Gene list: BE-07-BZ97_0.1uM
Dose=0.1uM, 2-Amino-N-((2R)-3-(benzyloxy)-1-(2-methyl-1-oxo-4-phenyl-2,7-diazaspiro[4.5]decan-7-yl)-1-oxopropan-2-yl)-2-methylpropanamide targeting GHSR (Novartis, 71060176)
Link: https://pubchem.ncbi.nlm.nih.gov/compound/71060176
